Organism: Homo sapiens
Source: Harmonizome dataset LINCS L1000 CMAP CRISPR Knockout Consensus Signatures
Set type: gene perturbation
Association: gene-gene associations by differential expression of gene A following perturbation of gene B
Measurement: gene expression by L1000 assay

Increased expression (249):
FCGBP, USP7, PUF60, TSPAN8, LGR5, ACSL5, CLEC2B, NVL, PODXL, EPCAM, SORD, AOC1, MECOM, RNASE1, IFIT1, ENC1, SPON1, FOXA2, RNASE6, MMP12, CLIC5, RGS10, LEF1, EPHB2, GJA1,
CXADR, GPM6A, CDH1, CASP10, FABP7, GLO1, MAP2K6, SELENOP, IFI44L, RGCC, WFDC2, HSD11B2, EVI2A, CCL20, SPINK1, CLCA1, OLFM4, TMEM176A, TM9SF3, DEGS1, PLAT, GNAS, HEY1, TDP2, PTPRN2,
ECI2, TPD52, HNMT, DCK, LGALS13, BPHL, HLA-DQA1, TFF3, ADORA2B, GSTO1, FABP1, ZDHHC6, HMGB2, SMYD2, CYP4B1, C3AR1, IFITM1, KRT20, SPATS2L, TMC5, TMEM176B, CD99, ANOS1, EHF, CASP1,
ITM2C, CTSH, SCGB2A1, ALDH3A2, ALOX5, PLA2G2A, GIMAP6, CDC42, NELL2, KCNQ1, PTPRO, CASP7, CLEC7A, TMPRSS4, RPA3, SPA17, FCGR2A, SNHG32, TPSAB1, IFI44, SATB2, NUSAP1, ENO2, SPARCL1, GFAP,
FRZB, IFT57, VIL1, CCR2, PBK, SGMS1, UCP2, TXN, FOXF1, RESF1, OAS1, NOX1, NEDD9, COLEC12, CNPY3, SPINK4, GPX2, NUCKS1, F2RL1, DSP, CPVL, IGFBP2, VAPB, GASK1B, COPS4,
SPOCK2, PDGFRA, ARL3, PSMD10, SPRY1, TIMM9, PSMA1, RRM1, E2F2, TRMT5, FAM171A1, NEBL, COL3A1, GIMAP4, VSIG4, NMU, RAMP1, HMGN2, SELENOF, DMBT1, MUC2, LRRC17, PLEKHF2, ATP5F1C, HOXB6,
MRPS16, CXCL14, NR2F1, RUBCNL, ID3, TSPAN6, EMP2, PEX2, COL18A1, THAP12, CYC1, SCN3A, FOXG1, EIF3E, EXPH5, SRP9, MMP10, CALML4, PLS1, IGFBP1, AQP3, CCT5, INHBB, TMEM126B, MMP11,
CNTNAP2, RNASET2, RAB25, ESD, HSD17B8, GPA33, LGALS4, GRIA2, MLF1, GMFG, PTTG1, STMN2, ATP5IF1, KLF5, CD209, MDK, TPPP3, CD2, CDH17, CCRL2, S100A2, MUC4, LCP2, RPL26L1, SUMO3,
SIGIRR, ESRP1, CP, CHI3L1, MRPL48, AGR2, MUC16, PKP2, FLOT1, FERMT1, LMNB1, ADGRF5, PTP4A3, LGALS9, PLAAT4, UXT, TMPRSS2, ACP6, GRK2, DUOX2, RNF186, PIGR, CLNS1A, CDKN3, APOBEC3G,
CST1, ANAPC15, SLC26A3, TMEM14B, GGH, COL5A2, SCD, DEFA6, PID1, COL1A2, CLDN3, CLIC1, MEA1, EEF1D, AP1S2, SLC17A6, OTULINL, VBP1, ID1, MSLN, IL27RA, DIRAS3, ACOT13, MARCHF1

Decreased expression (249):
JMJD6 SFRP1 PXDN CRYAB FABP4 DNAJA3 FHL1 CXCL12 MT1X PROM1 KRT14 MN1 TPD52L1 HSPA1A CXCL13 SPOCK1 SERPINB2 PPP1R3C RBPMS AZGP1 DNMT3A CYP27B1 GAS1 FEZ1 MAGEA3
GOLGA8A MT1H PDGFC MT1E HSPB8 MT1HL1 KANK1 CHRDL1 SGK1 MT1G ARMCX3 AKAP12 PKD2 CXCL5 KCNJ16 NIBAN1 CRISP3 MGLL LYZ DNAJB1 G0S2 MT2A EHD3 CD40 PLXNB2
SNHG14 ARMCX1 CXCL6 LPIN1 DUSP5 ZEB2 FMO2 ADCY9 GNG11 SACS PTHLH CLU BICC1 CAV2 CUX1 GALNT14 GLS NOTCH2NLA DIXDC1 ADGRL2 MCOLN1 ALDH1A3 TFPI2 KLHL24 KLF11
PFKFB3 CAV1 TLE4 SPRR3 MFAP5 ANPEP SLC6A8 CSTA TSC22D2 VCL TMEM47 MKNK2 TTC28 PIK3CD THBS2 CYB5R2 HEATR1 NBEA ACSL1 SLC24A3 TUFT1 GPNMB FRY WIPI1 ADGRG6
MAGEA12 POLR2D ANXA1 ADIPOQ TPM2 SIRPA ECM1 RABEP2 RAB29 QKI GUSBP3 STC2 GABARAPL1 USP32P2 VPS13C TNS1 FLT3 FN1 CHEK2 BTF3P11 EOGT SORBS1 PLIN1 CITED2 MT1F
BAZ2B MPO RAP1GAP2 MXRA7 PXDC1 UGT2B28 GOLGA8H SYNE1 CDH3 KRT17 PTGIS NLRP2 KLHL21 TNC F3 ZBTB20 SPHK1 HSPB7 TSPO S100A12 CDR2 BEX4 RND3 MMP9 ELK3
CREB3L2 IL32 KRT7 RHOB GLA TSPAN13 MAP1LC3B NOTCH2 ACADVL KLF7 SPRR2B CHST3 TNFAIP3 FOSB MAMLD1 TSPYL4 PIP PPP2R3A COBLL1 CTPS1 DNAJC6 ADH1B SDC4 DDX21 TBC1D9
DHRS2 CSAD AOX1 IGSF3 RUFY2 TMCC1 LIMA1 PILRB ZNF532 ADAM12 ITSN2 LYPD3 PNISR TP63 XYLT1 HOMER3 PMM2 DVL3 DSG3 IGF2R S100A8 TCF7L1 NR3C1 GATM CD36
AMOTL2 PER1 NKG7 DNAJB2 ZYX TSPYL5 GREM1 ADRB2 HECA WDR19 OGT SPINK2 ADAMTS1 AZU1 PGRMC2 TOB2 ATP10D EGR1 RRAGD LTBP2 SMURF2 SPRR1B PPP1R1A SVEP1 AQP1
LMOD1 BMP2 PFAS DUSP2 SCAF4 OAT ENPP2 GOLGB1 VNN1 FADS3 SLC17A3 SPIB PKP1 HMGN3 ECHDC2 ITGA7 PTPN13 IL1RN NFIB PPIF ELANE RFTN1 PENK ATG101

Gene set: SDS
Link: https://ncbi.nlm.nih.gov/gene/10993
